# CPC017 MCF7 24H-scoulerine-10.0

Organism: Homo sapiens
Source: Enrichr library LINCS L1000 Chem Pert
Set type: genes differentially expressed after treatment with a drug or compound
Resource: https://clue.io/

Up-regulated or higher (23):
DYRK1B, ADA, GAPDH, FZD3, NUS1P3, C6orf62, CHPF2, PNP, PTK2B, CDC40, GYS1, RECK, RAD50, FOXC2, EDEM3, ARL4A, ADH5, UBQLN2, TAF1A, MAPKAPK2, IMPG1, APOE, BAIAP2

Down-regulated or lower (75):
CDT1, GABRG2, DUSP3, ELMO1, FUBP1, GUCY1A2, LSR, APAF1, CD84, FERMT2, WASF3, ATP6V1D, GP9, CYP2D6, RREB1, FRAT2, NRSN2, TFDP1, MYL9, GNAS, DAXX, GUCA2B, FOLH1, CIC, CDC14A,
ACTB, BTN3A1, ANKRD12, CD47, ATP5MJ, CDH18, GRK3, COL4A6, RPA1, DHX9, ARHGEF10, ARHGDIB, NRTN, APPBP2, FGF18, LAGE3, CES3, FXYD3, NENF, SACK1E, ATP6V0A1, H2BC5, PPP1R14B, ZC2HC1C, CXCL1,
GMPR2, STAT5B, TIMM17B, CNTLN, PTPN21, EIF4G1, DBN1, GPATCH3, GTF2A1, GNB3, PSME2, EGFR, GK, ANKRD27, GFI1B, GABRA5, H2AC8, DCAKD, ASB1, ARMC8, HNRNPC, COL5A1, CDKL5, DEGS1, H2AZ2
